CPC006 HA1E 24H-BRD-K81473043-0.35
Homo sapiens, Enrichr library LINCS L1000 Chem Pert

Set type: genes differentially expressed after treatment with a drug or compound
Resource: https://clue.io/

Up-regulated or higher (86):
- ABCB9 (ATP binding cassette subfamily B member 9)
- ABHD6 (abhydrolase domain containing 6, acylglycerol lipase)
- ACAN (aggrecan)
- ACO2 (aconitase 2)
- AIMP1 (aminoacyl tRNA synthetase complex interacting multifunctional protein 1)
- ALMS1 (ALMS1 centrosome and basal body associated protein)
- ALPG (alkaline phosphatase, germ cell)
- APPBP2 (amyloid beta precursor protein binding protein 2)
- ARHGEF40 (Rho guanine nucleotide exchange factor 40)
- ASPN (asporin)
- AURKA (aurora kinase A)
- BMP7 (bone morphogenetic protein 7)
- BSPRY (B-box and SPRY domain containing)
- CALCRL (calcitonin receptor like receptor)
- CALM1 (calmodulin 1)
- CAMSAP2 (calmodulin regulated spectrin associated protein family member 2)
- CAPN1 (calpain 1)
- CCKBR (cholecystokinin B receptor)
- CCT6A (chaperonin containing TCP1 subunit 6A)
- CD33 (CD33 molecule)
- CENPC (centromere protein C)
- CHCHD7 (coiled-coil-helix-coiled-coil-helix domain containing 7)
- CHIC2 (cysteine rich hydrophobic domain 2)
- CMC2 (C-X9-C motif containing 2)
- COMMD4 (COMM domain containing 4)
- CYP2D6 (cytochrome P450 family 2 subfamily D member 6 (gene/pseudogene))
- CYTH1 (cytohesin 1)
- DCLK1 (doublecortin like kinase 1)
- DCTN5 (dynactin subunit 5)
- DDX19A (DEAD-box helicase 19A)
- DEFB126 (defensin beta 126)
- DFFA (DNA fragmentation factor subunit alpha)
- DICER1 (dicer 1, ribonuclease III)
- DUSP7 (dual specificity phosphatase 7)
- DVL1 (dishevelled segment polarity protein 1)
- EHD2 (EH domain containing 2)
- EML3 (EMAP like 3)
- FAM30A (family with sequence similarity 30 member A)
- FOSL2 (FOS like 2, AP-1 transcription factor subunit)
- FZD5 (frizzled class receptor 5)
- FZD7 (frizzled class receptor 7)
- G3BP2 (G3BP stress granule assembly factor 2)
- G6PC2 (glucose-6-phosphatase catalytic subunit 2)
- GDF3 (growth differentiation factor 3)
- GNS (glucosamine (N-acetyl)-6-sulfatase)
- GOLGA1 (golgin A1)
- GOSR1 (golgi SNAP receptor complex member 1)
- GPM6A (glycoprotein M6A)
- HLA-DQB1 (major histocompatibility complex, class II, DQ beta 1)
- HNRNPD (heterogeneous nuclear ribonucleoprotein D)
- HSPH1 (heat shock protein family H (Hsp110) member 1)
- IGHM (immunoglobulin heavy constant mu)
- IL12A (interleukin 12A)
- ITGA8 (integrin subunit alpha 8)
- ITGB4 (integrin subunit beta 4)
- ITGBL1 (integrin subunit beta like 1)
- JAM2 (junctional adhesion molecule 2)
- KCNK1 (potassium two pore domain channel subfamily K member 1)
- KRT84 (keratin 84)
- MAN2B1 (mannosidase alpha class 2B member 1)
- MAPRE3 (microtubule associated protein RP/EB family member 3)
- MCOLN1 (mucolipin TRP cation channel 1)
- MELK (maternal embryonic leucine zipper kinase)
- MOG (myelin oligodendrocyte glycoprotein)
- NFATC3 (nuclear factor of activated T cells 3)
- NPAS1 (neuronal PAS domain protein 1)
- NPAS2 (neuronal PAS domain protein 2)
- NREP (neuronal regeneration related protein)
- P2RY13 (purinergic receptor P2Y13)
- PAGR1 (PAXIP1 associated glutamate rich protein 1)
- PCM1 (pericentriolar material 1)
- PHGDH (phosphoglycerate dehydrogenase)
- PMP22 (peripheral myelin protein 22)
- POU5F1P4 (POU class 5 homeobox 1 pseudogene 4)
- PSME2 (proteasome activator subunit 2)
- QTRT2 (queuine tRNA-ribosyltransferase accessory subunit 2)
- RETSAT (retinol saturase)
- RPA1 (replication protein A1)
- RPN1 (ribophorin I)
- TBC1D1 (TBC1 domain family member 1)
- TG (thyroglobulin)
- TGM3 (transglutaminase 3)
- UBE2L6 (ubiquitin conjugating enzyme E2 L6)
- UBE3B (ubiquitin protein ligase E3B)
- VAMP1 (vesicle associated membrane protein 1)
- ZNF586 (zinc finger protein 586)

Down-regulated or lower (156):
ABCB6, ACSBG1, ACTG1, ADAMTS7, AKAP13, AKT1, ALPK3, AMDHD2, ANGPT2, ANXA11, AP1M2, AP3D1, APBA1, APC2, APMAP, AQP7, ARHGAP32, ARHGAP33, ARHGAP35, ARL4D, ARPC2, ASAP3, ASB9, ATG10, ATP2C1,
ATP5MJ, ATP6V1D, ATXN2L, B9D2, BIN1, BLZF1, BTN2A2, CACNA1I, CALU, CARMIL1, CARTPT, CBS, CCL11, CD36, CD7, CDC14B, CDC23, CDC25A, CDC40, CDC42EP4, CDK13, CDK19, CDK2, CDKN2D, CEBPD,
CENPS, CEP290, CEP72, CFLAR, CHMP6, CHP2, CHRNA9, CIZ1, CLN8, COL4A3, COMMD8, CPNE6, CREBL2, CREM, CTDP1, CXCR5, DCK, DDX31, DDX3X, DKK3, DNPH1, DOCK9, DPY19L2P2, EIF3M, EIF4B,
ENPP1, ESRRA, F11R, FAIM, FAM149B1, FAM193A, FBN1, FCGR2C, FGF2, FN1, FNDC4, GABBR2, GADD45B, GGA2, GINS4, GJB5, GRN, GTF2E2, H2BC8, H4C4, HBB, HCN2, HDGFL3, IL22RA1, IL27RA,
ITGB5, ITGB6, KIAA0509, KLK13, KNOP1, KRT19P2, KXD1, LCOR, LDHC, LGR5, LHFPL6, LINC00339, MAP1LC3B, MAPKAPK2, ME2, MRPL15, MSH6, MYO10, NALF2, NOTCH1, NR3C1, NRIP1, NUBP2, NUP133, OGFRL1,
PDE4DIP, PLP1, PLSCR2, PPP1R17, PPP2R5D, PRKCI, PSMD9, PTGES, PTPN1, PXN, RENBP, RFC2, SH3BP5, SKIC2, SLC25A5, SLC29A1, SLC30A10, SLC5A6, SMNDC1, SNHG20, SPAG7, STAMBP, STK38, TJP1, TNFRSF25,
TRIM2, XK, YJU2, ZNF93, ZRSR2, ZSCAN18
